# Quantifying Rna-Protein Characterizes Recurrent GSE162366 5

Organism: Homo sapiens
Source: Enrichr library RNAseq Automatic GEO Signatures Human
Set type: genes differentially expressed between conditions of a GEO RNA-seq study

Up-regulated or higher (250):
ABT1, ACADM, ACLY, ACVR2B, ADAMTS1, ADGRL2, AFDN, AGTPBP1, AMOT, ANGEL1, ANKRD46, AP3M1, APLP2, ARID3B, ARL5B, ATF4, ATP11C, ATP6AP1, B4GAT1, BAZ1A, BCL7A, BCLAF1, BCOR, BEX3, BIRC5,
BMI1, BMP2, BRD2, CA2, CACHD1, CADM1, CBS, CBX2, CCDC117, CDC42EP1, CDC7, CDCA7, CDKN2A, CENPV, CERS6, CHAF1B, CKB, COCH, COQ8A, CRKL, CSNK1E, CYFIP2, CYP51A1, DCP2, DCTPP1,
DCXR, DDX17, DEAF1, DENND11, DGCR2, DHCR7, DHFR, DIPK1B, DLX2, DNAJC8, DNMT3B, DSC3, DSG2, DSP, DUS1L, EEF2, EIF3CL, EIF4EBP2, EIF4G2, ELMOD2, EMC10, EN2, EPB41, EPHA7, EXO1,
FAM8A1, FBN2, FGFR3, FHL1, FKBP4, FOXC1, FOXO3, FOXRED2, FSTL1, FYN, GAL, GATC, GGA2, GJA1, GLA, GLO1, GLUL, GMNN, GORASP2, GPX4, GRB10, GSE1, H3-3A, HBS1L, HDDC2,
HEY1, HIC2, HLA-B, HLA-C, HMGB3, HMGN1, HMGN5, HNRNPA3, HOMER2, HOXA10, HOXA5, HOXA9, HOXB6, HOXB9, HOXD13, HSPA1B, HSPA4L, ID2, ID3, IFNGR1, IGF2BP1, INSIG1, IRS4, JUN, KCTD12,
KDM1B, KLHL23, KPNA5, LBR, LGMN, LIN28B, LOC102724560, LRBA, LRP3, LRRC40, MACROH2A2, MAGED2, MAGT1, MAN1A1, MARCKS, MARCKSL1, MCM3, MDC1, MED28, MIF, MINDY3, MORC4, MRPL37, MSI2, MSX2,
MTARC1, MTF2, MTHFD1, MTRNR2L12, MXD4, MYC, MYO1D, NEK9, NOTCH3, NT5C3B, NT5DC2, NUDT11, NUP133, NUP210, NUS1, OAZ1, ODC1, PARP1, PDXP, PGRMC1, PHF10, PHF6, PLAGL1, PLS3, PODXL2,
PPA1, PPIG, PRDX2, PRDX4, PRKAA2, PRPS1, PTPN13, PTPRU, PYCR1, RAB4A, RAC3, RADX, RANBP1, RBBP4, RFLNB, RHOB, RNF138, RPL36AL, RPL4, RPL5, RPL9, RPRD1A, RPS15, RPS4X, RRP1,
RRP1B, SALL2, SCML1, SESN2, SHPRH, SHTN1, SLAIN1, SLC16A1, SLC1A3, SLC25A23, SLIT2, SOD1, SOD2, SOX4, SPEN, SPRTN, SQLE, SRP9, SSB, SSR4, STAG2, STARD7, STC2, STK25, STK26,
TCF3, TGFBR3, THOC3, TLE3, TP53, TPGS2, TSC22D3, TSPAN6, TSPYL1, TTC3, TUB, TUBB2B, UCHL1, UPF3B, USP9X, VCAN, YDJC, ZBTB33, ZIC2, ZNF24, ZNF322, ZNF503, ZNF512, ZNF678, ZNF703

Down-regulated or lower (250):
SPRED1, PLK2, IL6ST, ARPC1B, CUL4A, AGRN, ZFP36L2, TNC, TPM4, LAMC1, LRP8, MT2A, SLC38A2, FGFRL1, ZFP36L1, AMOTL2, AHR, TPM1, SULF2, TSC22D1, SRPX, FTL, CDK6, ANXA2, ITGA6,
ARL4C, F2R, MGST1, KRT8, BCL9L, SPRY2, CEMIP2, ANKRD50, TGFBR2, LAMB1, BCL2L1, CALM2, SNTB2, FSCN1, HMGA1, DPYSL3, CSPG4, SLCO4A1, GPAT3, PLAT, KIFC3, CTNNA1, ITGA3, KANK2, CLIC4,
IRS2, ACTN1, FXYD5, ADAM15, ARHGAP12, LAMA5, MCL1, ERBB3, ZMYND8, PLOD3, EPS8, ACADVL, MYO1E, CAVIN1, COL4A2, DUSP4, PKM, KRT18, SLC2A1, TCF12, HPCAL1, MCAM, RHOC, EPHA2, FLNB,
ERRFI1, S100A11, ADAM19, TIMP2, SEMA3A, ASPH, CAV1, COL4A1, GNG12, CTSZ, CAPN2, NEDD4L, MSN, AHNAK, PDPR, ITGA5, FERMT1, MPRIP, SH3KBP1, GPRC5A, ITGA2, LTBP3, SLC3A2, PYGB, DRAP1,
SMAD3, ITPRID2, IGFBP4, WDR1, CRIM1, TGM2, CCN1, CD109, MBNL1, PTPN12, MOSMO, COL5A2, ARHGAP29, TGFBI, LIMCH1, TUBB3, DAG1, DDIT4, GRAMD1B, MMP2, TGOLN2, RUNX1, SRPRA, TPM3, B2M,
KIRREL1, MMP16, HSPA1A, PUM3, ANKRD52, TFAP2C, NRP2, M6PR, ALDH1A3, SDC4, ELK3, LGALS3BP, SCRN1, SLC7A5, LRRK1, UBASH3B, LAMA4, ROCK2, SERPINE2, SEMA3C, ARHGEF2, PRSS23, DCBLD2, LASP1, TNFRSF21,
AMIGO2, NIBAN2, DNAJB1, ACTN4, SH3BGRL3, EIF6, RTN4, ITGA1, ARHGEF1, PTPRF, PLIN2, GAPDH, PHC2, AMOTL1, CTSC, SDC1, LOXL2, EMP1, SREBF1, MTAP, SLC26A2, TRIM25, SPARC, PHLDB2, ARHGAP18,
LGALS1, RASA1, PDP1, SLC20A1, PEA15, COL6A1, AP3S1, CCND1, GNAI2, CDC25B, HIF1A, STK10, LMNA, CDC42EP3, S100A10, PMP22, ACTB, SMS, TSPAN14, FIBP, FTH1, FLNA, DAP, ANXA1, MTCL2,
HMGA2, MYOF, GNE, PLEC, RPL9P8, SQSTM1, NEDD4, MET, NQO1, SH2B3, NPAS2, FADS1, ZBTB38, NRP1, TNFRSF1A, PFKP, BCAR3, CD59, CAPNS1, PRAME, SPTBN1, KLF5, AFAP1, VASP, ITGB1,
SHC1, CD55, COTL1, LDLR, WWTR1, SEPTIN9, TPM2, PRNP, CTSB, TRIM44, EHD2, SERINC2, PPFIBP1, TMED7, RASSF8, ST3GAL4, THBS1, VIM, TMSB10, TMSB4X, NFIX, TIMP3, SFRP1, PHLDA1, PXN

Study: GSE162366
